Cell-essential genes in OCI-AML-2
Homo sapiens, BioGRID ORCS

Depleted genes were identified at a cutoff of FDR 20% (FDR < 0.2).

Cells: OCI-AML-2 (Acute Myeloid Leukemia Cell Line)
Setup: Timecourse, 25 Days
Phenotype: cell proliferation
Library: Human Improved Genome-wide Knockout CRISPR Library (CRISPRn, knockout, Cas9)
Format: Pool, negative selection
Genes scored: 18009
Analysis: MaGeCK
Hit criterion: Score.2 (FDR) < 0.2
Study: Tzelepis K (2016), PMID 27760321

Hits (1666):
ARFRP1 RPL13 CCND3 CHCHD1 ECSIT GPX4 DNM2 RPL36 TPI1 BIRC5 PPP1R8 PUF60 H2AC14 ALG2 IMP3 MED27 ATP6V0C PSMG4 MRPL4 SRSF2 EIF4A3 CENPM RPL28 MRPL55 SARS2
YRDC NIP7 ELL BRF1 MRPL34 NDUFB7 DDX28 SNRPD3 PRELID1 CPSF4 SCO2 MRPL38 H2AC15 STK11 CDC20 GPN2 ATP5F1A RPS19 SF3B5 GRWD1 NDUFA2 NDUFA13 RACK1 MRPS30 TICRR
MRPL21 POLR2F TAF6 SF3B3 MRPL19 CTDP1 TIMM13 RPS9 AURKB LAS1L GART SYS1 MARS2 PRPF31 GAPDH UBE2M RPL23 RRS1 LIAS PSMC4 CKAP5 EEF2 TUT1 NOP16 EXOSC6
POLD1 ERCC3 IRF2BP2 MARS1 SDHC ELAC2 TAFAZZIN NPLOC4 PSMB4 MRPS16 ESPL1 MRM2 MCM2 ATP5F1B RPL8 FPGS SNRNP25 MRPL41 SART1 MFN2 DNLZ UBE2I PPP4C RPUSD3 NDUFB4
TIMM29 IARS1 PGD MRPL57 WDR74 PSMD11 WDR77 TINF2 ATP6V1A ALYREF RUVBL2 GATB SRSF6 CDC27 POP5 MRPS18B NAA50 HINFP ATP5MF COX6B1 SNU13 RUNX1 XAB2 ILF3 DTL
POLE GNB1L MRPL49 MRPS21 MRPS12 RRM1 RPUSD4 GTPBP4 RPS11 SUPT5H NOP9 MYB LRR1 GAK TRNT1 DHDDS VCP CSNK1A1 NUP93 COPB1 PCID2 WDR18 HNRNPL TBCB PHF23
GATC RAD51C TXNL4A BANF1 SRSF7 ERCC2 SEC13 CFL1 TUFM ZBTB35 BCL2 GTPBP8 MRPS26 DNAJC9 NDUFA11 MYH9 RPL18A ATMIN EIF6 COX4I1 POLR2C LSM4 EEFSEC MTHFD1 HDAC3
MRPS25 TWNK PARS2 TRUB2 MEPCE CBFB PRPF19 PPAN EXOSC4 EXOC3 MED22 RPS7 SEC61A1 UQCRC1 RPL37A BAP1 FAU H3C14 PSMA7 PLK1 PAM16 H2AC6 GINS4 RPLP1 MTFMT
H2BC9 MRPL58 RPL18 ATP6V0D1 PPP2CA TTC27 MYC COX18 GET3 CSTF3 UTP20 RPL15 ARMC7 RPS20 CDT1 PDCD2 MRPL28 PSMC3 MRPL9 ARPC4 RPS8 TELO2 RPS6KA1 GMPS PRIM1
MBNL1 HIGD2A CDC37 RBBP4 SMC1A CDK1 PHB2 COX5B IRF8 IREB2 MFAP1 POLR2E RPLP0 COPB2 AARS1 PMPCA PWP2 BCS1L WDR7 RBM10 NOTCH2NLA NDUFC2 H2AC17 LUC7L3 H4C12
NDUFA3 ACSL4 THAP11 ZMYND8 ELOB RPL11 SPOUT1 RBM14 ACTL6A RPL10A COG3 SNRPF USP36 MAX FARSA ATP5F1D YARS2 IGBP1 PPIL1 EIF3B HCFC1 CSE1L NELFCD CNOT3 DKC1
COX6A1 MRPL53 XRCC3 INTS11 FBXO7 ARL2 SUGP1 KIF23 RPL13A HYPK MRPL24 IPO13 FIS1 NME6 LIMS3 COG8 DDX54 FASTKD4 DDX41 SBDS NCAPG ANKLE2 RABGGTA DDX20 MCM5
CRCP RPA2 TRAPPC1 WDR33 MDM4 DDX51 MRPL50 BPTF GTF2IRD2B SYMPK HNRNPK POM121C DOT1L SUPT6H CCNL1 DMAP1 SNRPD1 KANSL3 NCAPG2 ROMO1 PRPF38A NDUFV1 RFC5 COA3 SARS1
NDUFB10 LCE2A DDX56 NDUFB9 NDUFA9 RHOT2 RPL27A PKMYT1 ATP5MF-PTCD1 PTPMT1 TBC1D3F VPS28 RIMBP3B PEDS1 NOL9 ATP6AP1 MRPL54 TSR2 ANAPC10 SEH1L MRPL37 MTO1 UPF1 RPS24 COQ4
MRPS34 LARS2 MED11 USP5 ZNF335 PGS1 ZPR1 MRPS6 TAF10 CDC123 COPA EIF4G1 COG1 SAE1 UBL5 LETM1 POLR3A HGS RPS3 SPC24 LONP1 EIF3A NAT10 PTPA RBMX
CAD DHPS ABT1 MTG2 CYB5B RPL27 POLRMT MRPS11 FNTA CDK9 MCMBP RPA3 MYBBP1A RANGAP1 CARS1 BRF2 ECD UBA52 MRPL36 RTCB CCT3 VPS18 MRPL43 GTF3C5 RUNX2
COA6 KAT8 MVD FNTB POLR2A CDIPT PRMT5 EXOSC3 PPWD1 ZNHIT1 THOC3 U2SURP POLR2I MCM7 CLNS1A ACAD9 COPZ1 TRIM28 GSPT1 ACIN1 GFER BOP1 EFTUD2 TYMS TPR
RPL35 DYNLRB1 COQ2 UTP4 BUD23 H2BC4 DPP9 H2AC18 RBM17 TOP3A CDS2 SCAP MVK SNAPC3 MRPL47 IMP4 ADSL CEBPA SF3A3 CDIN1 ACO2 CHERP HSPA9 DTYMK MRPL52
KPNB1 SIGLEC11 CDC23 MCM3 EXOSC2 MRPS24 MRPS23 RPS23 RINT1 MRPL44 MED24 NOP56 MAP2K1 FANCD2 DHX8 NLE1 NELFB CFC1B SLC7A5 SGF29 BRD4 PPIL2 SRBD1 H2AC7 RPL31
DYNC1I2 CDC16 TIMM44 SRP54 PRMT1 CLSPN GMPPB IK CDK6 ALAD MED23 RAD51 LRPPRC MED26 TSR1 NOP58 UROD GINS1 PHAX NAF1 WBP1 EIF5A MED14 EAPP PRPF4
SYVN1 SLC3A2 CHCHD4 SLC52A2 USP7 STARD7 CS HEATR1 TXNL4B YARS1 MRPS7 COPS5 PHB1 MRPS5 RANBP3 ZEB2 TRAPPC8 GSTT2 PFDN6 GNL2 RRP12 AAMP CLASRP PDPK1 C1QBP
TOE1 NDUFS2 CPSF3 ZNF574 MRPL35 ZNF830 UBE2J2 KRR1 SF1 UBR4 UBAP1 RER1 MT1E SURF1 TBL3 AHCYL1 MAP2K2 EFL1 SMC5 SLC38A2 INCENP MAK16 TFB2M DAP3 AHSA1
CMPK1 TIMMDC1 TOP2A C6orf136 CHMP2A WDR75 LSM7 RACGAP1 NOC4L MUC20 PABPC1 EIF3D RAB5C MRPS2 TRA2B WNK1 DUT PCBP1 POLR3K MED30 COX5A HMGCR ATR LSM2 HNRNPU
RAN H2AC16 MBTPS1 MCM3AP TBCD NKAP PFAS DNAJA3 DDTL AFG3L2 NDUFS1 SMU1 PDE12 SNRNP35 SAFB GEMIN2 MRGBP ZNHIT2 CDC26 BACC1 DHX37 PSMD3 SENP6 RCC1 SNAP23
SETDB1 PDCD7 TTC4 ATP6V0B PMF1 TANGO6 NCAPH2 XRCC6 NIFK TUBGCP6 BANP COX20 DDX49 NXF1 PRELID3B PSMB2 TEN1 TRAPPC5 RAE1 SNAPC2 DGCR8 RPS18 ABCE1 PRORP TNNI1
MCL1 DIMT1 E4F1 NUCLEOLIN MRPL46 TIMM10 FAM50A MED20 MED12 CITED2 CAPZB GNL3 PPM1D LDB1 DNAJC11 FDX2 DLST SKP1 H2AC20 RPS12 PDE4DIP NDUFAB1 YY1 TIMM22 CPSF2
RPL14 PSMB3 NGRN INTS1 SF3B4 NUDT21 TONSL POLG MRPL23 EIF2S3 MRPL17 SRCAP RHOA NUP214 POLR2L BCLAF1 MICOS13 SRSF3 MCM4 CDK11A TUBB MEF2D SH3BP5L GRPEL1 ERAL1
FASTKD5 RPS29 RPP38 USP39 GPKOW PSMD2 MAT2A DYNC1H1 RPAP1 H2BC7 TTC1 CENATAC EP400 FEN1 CTPS1 CMTR1 NDUFA6 EIF3G SINHCAF DPAGT1 CCNK NDUFB2 PPOX NDUFAF1 TAF1C
PTPN23 ARCN1 TFB1M PTCD3 SF3B6 SMC6 TTI1 VPS72 CEBPZ BUB3 VARS2 SAP18 RANBP1 ACTR10 FCGR1BP ORC6 AQR ANAPC2 DDOST FARS2 IRS2 RAD9A HLX RFC3 BYSL
DMAC1 LIG3 CTC1 UBAP2L GTF3C2 WDR1 NEDD8 TRIR RABGGTB PISD CHORDC1 AURKAIP1 SETD2 TUBGCP4 GTF2F1 VMA22 MRPL10 DEXI RIOK2 MED4 CCT8 PNPT1 KATNB1 H3C8 TFAM
DNMT1 ATP6V1G1 H2AZ1 CCT7 SART3 PRPF6 SRSF1 UTP6 MCM6 GTF2A2 AHCY USP37 PRAMEF8 ATP2C1 EXOC5 ZFP36L2 LSM5 MED16 MTREX NCAPH METTL16 YKT6 NOMO2 NOA1 TUBG1
RPA1 SLC20A1 AP2M1 LTO1 HIRA HSD17B10 NOL10 OIP5 RCC1L SHQ1 MRPS18A CDK7 NOB1 NAA20 CPSF1 MIOS NMT1 SLC31A1 TNPO3 GOSR2 CTNNBL1 KEAP1 XRCC5 BUD31 CHAF1A
PHF5A CDC45 CCAR1 PPAT COQ10B POLD2 COX11 IFITM3 COPS6 MRPL27 UMPS RPL19 IGF1R MTPAP H2AC12 TOMM22 WDR43 PRPF38B RSPH10B2 DDX18 BUB1B JMJD6 NUDCD3 EIF3J DOHH
SNRNP40 DCTN4 CRNKL1 DDX5 POLR1E SNRPD2 FTSJ3 TMEM183A CLP1 LYST OGDH DDX47 TUBA1C TOX4 MED18 POLD3 PSMB1 DDX21 DNAJA2 WDR70 RANBP2 UBE2G2 SRSF9 PSMG3 CHCHD3
ATXN7L3 RPS16 NSFL1C POLR2D PNN YTHDC1 NDUFS7 DDX27 H3C11 ZBTB11 KRTAP4-11 CNPY2 PUS1 WDR3 UQCC1 EPRS1 PPA2 SNRPA1 RPLP2 HAUS1 LSG1 RBSN MRPS33 MEF2C SURF6
PAGR1 SUPT20H NFS1 TFAP4 OGT SDE2 FANCI SLC25A6 SCRT1 NDUFS8 SAMM50 TRIAP1 NCAPD3 TRMT5 729574 ATP13A1 PMPCB RBM22 TSLIG1 SLC4A7 TFRC EIF2B2 DAD1 GUK1 CDC5L
NRBP1 RRP9 ABCF1 MAD2L2 SRSF10 MTG1 EIF5B CLK2 SDHAF2 UTP18 POLR3E POLG2 SMARCD2 ZRSR2 STAG2 CRLS1 NDUFB3 SMARCD1 F8A3 PTPN7 POP4 RHOBTB2 AARS2 CHMP4B TAMM41
TTI2 MRPL20 MRPS10 IBA57 DHX33 SNRNP200 TPT1 TUBA1B INTS9 PES1 RTN4IP1 RAMAC SUPT16H NDUFA8 PCYT1A RHD LAMTOR2 H4C11 WDR59 BMS1 KANSL2 RPS15 MED19 TRNAU1AP PRC1
MSTO1 ANAPC1 CIAO2B CLPB COA7 TACO1 ZBTB7A SNAPC5 SNRNP70 GOSR1 COPG1 MRPL11 MRPS22 SSBP1 INTS3 GRAP HSPD1 PCNA YME1L1 EWSR1 KAT6A LARS1 NHP2 TRAPPC3 PTBP1
POLR1B GET4 OPA3 NOL6 GEMIN7 THOC5 KCMF1 ELOF1 RPTOR MED25 GLRX3 UFD1 GTF2B GTF2H3 DPH1 VHL OPA1 EIF3I TUBGCP2 DPH6 USB1 COA4 SRF CHTOP LCE1F
RBX1 TAF1B BATF3 KAT2A HJURP NCBP2 NUP88 METTL3 GTF2H4 KAT7 HARS1 AMD1 SMARCB1 H2BC3 CDC7 PDSS2 UBTF PGK1 HNRNPH1 VPS53 POLR2G EP300 AP2S1 ZNG1A FBL
NUP85 NAA10 SF3A2 SPI1 METTL17 GLRX5 BAK1 EMC7 RFC2 FOXK1 SLC35B1 ARF1 IGFN1 PTH2 TSC1 POLA2 EXOSC8 FBXW11 CHMP6 H2AC11 ACTG1 EXOC8 ARID1A IMPDH2 COX15
H2BC8 WDR82 SPDL1 PRR13 CCNA2 SMNDC1 MTIF2 MRPL32 RGPD6 OXA1L GEMIN8 RRP7A MALL RPS4X CDC73 NAA15 SNAPC4 SPRTN PFDN2 ENO1 PRDM10 QARS1 MAD2L1 MLLT1 SDAD1
CPOX CHAF1B UTP11 CYC1 SLC25A1 BBC3 DICER1 RPS5 SBNO1 PAN2 SRRM2 RRM2 PRPF8 SFPQ LYL1 BAZ1B ACOT7 NDUFAF3 ZNF692 HMBS LAGE3 AIFM1 SFSWAP FAHD2B MYO1G
WAPL NUS1 U2AF2 COG4 PSMA3 INTS5 PSMA2 RNPC3 ANAPC11 TERF1 GFI1 SNRPB NUDC UBE2D3 ERCC1 RPL5 RFC4 ABHD3 ATP5F1C KNTC1 MTRFR RPL36A RPP14 POLR1C ZNF217
COA5 SRPK1 KHSRP SNUPN HAUS7 MRPL51 PRDM1 DCTN3 PPFIA4 GEMIN4 HMGXB4 MCAT MED29 DR1 DBR1 ISCU PPP2R1A USP10 CYB5R1 WDR24 SS18L2 SACM1L HSPA8 KRTAP5-6 CARM1
LDLR TP53RK NSL1 DHX16 YTHDF2 NCAPD2 TAF2 XPOT NDUFS3 CDC6 ARIH1 CIAO1 ZNF706 TOMM6 COX8A TPX2 H3C15 MRPS28 TACC3 COX6C EXOC6 SUPV3L1 MIMS1 KIF11 DPY30
BTAF1 YIPF3 POLR3C RPS21 SETD1A GPN3 NELFA NDUFB11 RTEL1 SIN3A WEE1 PAF1 AFG2B TLK2 COX10 SPAG11B LSM12 ZC3HAV1 TRMT112 EIF2S1 TAF6L NCKAP1L TIMM9 INTS8 PI4KB
ISCA2 GINS2 SMS NCBP1 DDB1 FRAT2 SOWAHC DAZAP2 HUWE1 PPP1CB H2BC11 SUZ12 SPCS3 POLR1F APBA2 POT1 NDC80 TAF5 SNF8 PNKP VPS25 MRPL14 CDCA5 EIF5 MED17
H2BC13 YBX1 FAAP100 RPL35A DDX10 PAICS PERP GABPB1 GTF2E2 LIG1 UXT CCDC86 EXOSC9 POLR1H ZFR HUS1 CNOT1 SIN3B POLR3B TMEM63A NAMPT ACTR8 RPAIN TOPBP1 RPL6
OSGEP DAZAP1 GGPS1 TRRAP MRPS14 CHEK1 CDC42 RPL3 STN1 PIEZO1 ATP6AP2 POLR2B POLR2H POLR2M DCTN2 TAF12 CDAN1 TFDP1 RPN2 RARS2 AATF EIF5AL1 PSMG2 UBA1 NDUFA5
LSM10 DLD PHF12 LSM11 SNAPC1 RPF2 PYURF NSUN4 ZC3H18 UQCRC2 SIRT7 MED6 OSBP ZNF281 RNF20 ATP5PO FUT3 SELENOH RPL7A PSMA6 CLUH BLTP2 EBNA1BP2 PSMD6 SRRT
NDUFAF8 RPS14 SLIRP SMG5 DHX30 PAFAH1B1 MED28 ATP5MG MNT CEND1 H2BC6 MRPS17 ATP1B3 PGGT1B MT1A EIF2B4 TIMM23 RSL1D1 NSF GLE1 RRP1 PFN1 RHEB HLA-B SRSF11
EIF3C KRTAP5-10 INTS2 SCO1 MARCHF5 YJU2 BRCA2 NDUFA1 ALG13 EXOSC7 NOL7 NDUFAF7 XPO1 MARCHF9 PPP2R3C PHIP ARHGAP45 EEF1G PSMC2 NARS1 KLHDC3 HYOU1 CTDNEP1 HTRA4 GTF3C1
ATP2A2 ZNF407 DNAJC17 PARP1 SLC25A3 NRROS VMA21 MAD2L1BP MSL1 CTCF TAF5L NUP155 RRN3 ORM1 NOL8 MIS18BP1 EEF1E1 EIF3CL AP1B1 FAM86B1 CCT4 MED9 SEPSECS COX16 CNOT11
CDC50A POP7 COA8 KMT2D TSC2 HELZ MEN1 STRC HNRNPM SRP9 RPS6 NUFIP1 BCKDHB CENPN PSMD4 CDK12 NPM1 WDR55 CDK2 GINS3 BCAS2 TOP1 THOP1 WDHD1 TEFM
ALG1 FARSB ARGLU1 TARS2 NDUFS5 DNAJB6 KRTAP9-6 GEMIN6 KRTAP9-4 TIMELESS FLII H2AC25 HOXA11 PPP1R2 MIPEP ATP6V0A2 KAT5 PELP1 EIF3K INO80 ATP6V1B2 NUP133 GTF3C4 DIAPH3 TTBK1
FAM153B PSMA5 KLHDC8A LYRM4 POTEJ RNMT RBM42 TARDBP UBE2S LCOR HSPA5 CLTC PSMD14 SRP14 SAMD4B PRKAA1 PCM1 GSDMD SKIC8 SMARCA5 MED31 SCRIB H4C2 DDX24 KIF4A
DARS2 TRIM73 TSEN2 NAPA PQBP1 WDR5 ICE1 ATP8B2 SNRNP27 SNW1 ERH AKIRIN2 H3-3B PCF11 SRPRA SLU7 COX7A2 EIF3F THOC6 PSMA1 SRP19 COX14 CHMP3 MRPS15 DCTN5
CACTIN PPP1R10 TSG101 FCGR2B CFAP410 GADD45GIP1 NDUFA7 GCLC REEP6 GAR1 SLC39A7 VEGFA EIF2B1 VEZF1 YWHAZ RTF1 CFAP300 RPL26 MRPL39 SENP7 BCL2L2-PABPN1 VASP ZC3H4 RPS10 DCAF15
RPL23A RAD23A HSPE1 DYNLL1 SSRP1 DDX39B RFPL1 LILRA5 EIF1AD NCF1 KRT33A NDC1 MGAT1 METTL14 ZNF417 PPIL4 UBE2V1 LCE1A TAF1 EIF3M PSG5 XCL1 FECH CNOT4 RBM12
FTCD H2BC5 NEDD1 NBPF4 NOC2L MAU2 MROH6 H4C14 NOP53 RPL4 HSP90AB1 STOML2 RNASEH1 UQCRB TIMM50 RBBP8 MRM3 CDK10 COX17 NSA2 CSMD3 NEK8 MAPKAPK5 WARS2 NAIP
MMS22L MASTL XRCC2 COXFA4 UQCRFS1 DDX52 CYP4A22 SPTLC2 SLC25A51 ABCB7 POP1 UTP25 RTF2 RAB1B LRRN2 CFAP298 RIOK1 RFK ISG20L2 NSMCE3 GTF2H2C EHMT1 CERS2 ARL8A MLLT6
RPL7 TMED10 RFWD3 CCT2 IL3RA CAMSAP3 PGAM1 LENG1 PSMD8 ESS2 SEPHS2 IPO11 CEP192 KDM5C TIPIN GGTLC2 MRRF ATP6V1E1 QRSL1 PIAS1 HAX1 MRTO4 SLC19A2 PKP1 ATP6V1H
POLR1A CTR9 EXTL3 COQ3 RNF4 ANGEL2 SUPT4H1 HTATSF1 TLCD1 MTERF3 RPP21 NVL GEMIN5 NOL12 SON UBB GAMT USP32 RGSL1 TTLL12 DDX55 COX7B RNF168 NUDT16L1 PIGR
TBCA SLC25A38 PAK1IP1 TRIM45 GNA11 EPOP NUP153 ZNF479 TCAF1 SMG6 PSIP1 CIRSR RAD21 POLR1G NDUFA10 RBM48 PLPPR3 GFPT1 ACLY SGCE WARS1 RMP24 KIN PIM3 HNRNPD
H3C3 FUBP1 ZC3H3 EIF2S2 HAUS5 MED8 RBM19 RPL30 SMC4 ATP5IF1 MRPS31 MRPL3 LCE2C FAF2 RBBP6 RAD51D
